RIC8A
Homo sapiens, CM4AI KOLF21J CRISPRi Gene Perturbation Atlas, Harmonizome

Up-regulated genes (274):
A3GALT2, ABRACL, ACY3, ADCY1, ADPRH, AHSG, AMIGO1, ANKRD33, APOC2, APPBP2, AQP3, ARHGAP20, ARHGAP40, ASCL2, ATXN7L2, AZIN2, BEND2, C10orf53, C11orf87, C1orf105, C1QL2, C1QTNF1, C3orf22, CA6, CABP7,
CACNA1S, CALHM1, CALML5, CARMIL1, CASP7, CATSPERT, CCDC13, CCDC9B, CDCP2, CFAP45, CFAP47, CFAP97D1, CFHR3, CHRD, CIMIP7, CLDN24, CLIC3, CPA2, CPB1, CPO, CRTC2, CYP2C9, DCT, DEFB134, DEMA1,
DHRS1, DNASE2B, DPY19L2, DUOXA1, DUXB, EPHB3, ERICH6B, FAM120C, FAM163A, FBXL19, FCN3, FHDC1, FKBPL, FLACC1, FLAD1, FRAS1, GAD1, GAD2, GALR3, GBX1, GLIPR1L2, GOLGA8K, GPBAR1, GPR149, GPRC5D,
GRAPL, GSTT2, GTF2B, GTF3C4, GUCY2D, HABP4, HAO2, HELT, HHEX, HNF1A, HTR1B, HUS1B, IFIT1B, IL17D, IL17RB, IL17REL, IL21R, IRX1, ITGB3, KCNC2, KCNK15, KCNS2, KIF18B, KRABD1, LAIR1,
LAMB3, LANCL3, LASP1, LGI1, LGR5, LIPT1, LKAAEAR1, LOC124905976, LRIG1, LRRC25, LRRC26, LRRC61, LRTM3, LY6G5C, LY96, MAGEB1, MAML3, MCM8, MEIS3, MIS18BP1, MMP20, MPRIP, MROH5, MS4A18, MSX2,
MTTP, MYOM3, NAPB, NCEH1, NDRG1, NDUFAF1, NDUFS8, NEU4, NFKBID, NLRP6, NOS1, NPAP1, NPIPA7, NPIPA8, NTAN1, NUTM2F, OPN1SW, OR52E8, OR52N5, OXGR1, P2RX1, PATE4, PBOV1, PCDH9, PCDHAC1,
PCDHB11, PCDHGB5, PCDHGC5, PDIA2, PDZRN4, PEDS1, PENK, PHLDA2, PHOSPHO1, PHOX2A, PIWIL1, PLEK2, PLK5, PLXDC2, POM121, POSTN, POTEF, POU2AF1, PPEF2, PRB4, PRDM12, PRG4, PRR29, PSAPL1, PSD2,
PSKH2, PSMA8, PSPN, PTCH2, RAB11FIP1, RAPSN, RAX, RHCG, RHOXF2B, RNASE6, RNF183, RNF19A, RTRAF, RXFP2, SAP30BP, SAXO2, SBK2, SCARA5, SCLY, SEPTIN8, SERPINA11, SERPINA6, SETX, SFRP5, SFXN3,
SH2D6, SKOR1, SLC28A1, SLC39A5, SLC46A2, SLC6A18, SLC9A3, SLFN11, SLFN14, SMAD1, SMKR1, SOAT2, SOX14, SP100, SPAG8, SPAM1, SPATA25, SPDYE11, SPMIP10, SPRYD7, SRRM2, SSTR3, STAG3, STYXL2, SYNDIG1L,
TARM1, TAS1R1, TAS2R13, TBC1D28, TEAD3, TECRL, TEKT3, TEKT5, TEX12, TEX19, TEX48, THBD, THRSP, THSD8, TKTL1, TMBIM6, TMC3, TMEM151A, TMEM176A, TMEM225B, TMEM244, TMT1B, TNFRSF12A, TNFRSF19, TNFSF13,
TNS4, TRIM5, TRIM55, TSG101, TSNAXIP1, TTC33, TYR, UBE2D2, UCP3, UHRF1, ULBP3, URAD, UXT, VWA3A, VWA7, WNT3A, XPNPEP2, ZBTB8A, ZDHHC16, ZNF230, ZNF541, ZNF726, ZPLD1, ZSCAN4
